NVP-BHG712_MIA PaCa-2
Homo sapiens, Harmonizome dataset Tahoe Therapeutics Tahoe 100M Perturbation Atlas

NVP-BHG712 perturbation in MIA PaCa-2 cell line (Tahoe Therapeutics)

Set type: drug perturbation
Association: gene-drug perturbation associations by differential expression of gene following drug perturbation
Measurement: gene expression by RNA-seq

Increased expression (100):
- PSD3 (pleckstrin and Sec7 domain containing 3)
- RUNX1 (RUNX family transcription factor 1)
- KTN1 (kinectin 1)
- EEF2 (eukaryotic translation elongation factor 2)
- PODXL (podocalyxin like)
- CAPRIN2 (caprin family member 2)
- WWTR1 (WW domain containing transcription regulator 1)
- LOC112694756 (uncharaterized LOC112694756)
- BCAR3 (BCAR3 adaptor protein, NSP family member)
- RPS12 (ribosomal protein S12)
- PLEC (plectin)
- EZR (ezrin)
- ATP2B4 (ATPase plasma membrane Ca2+ transporting 4)
- CD44 (CD44 molecule (IN blood group))
- ZDHHC14 (zDHHC palmitoyltransferase 14)
- ACTG1 (actin gamma 1)
- AHNAK2 (AHNAK nucleoprotein 2)
- DST (dystonin)
- ANXA2 (annexin A2)
- BICD1 (BICD cargo adaptor 1)
- DYNC1H1 (dynein cytoplasmic 1 heavy chain 1)
- CAPN2 (calpain 2)
- WDR27 (WD repeat domain 27)
- ZBTB38 (zinc finger and BTB domain containing 38)
- NPAS2 (neuronal PAS domain protein 2)
- RPS3 (ribosomal protein S3)
- HIVEP3 (HIVEP zinc finger 3)
- HSPA8 (heat shock protein family A (Hsp70) member 8)
- ITPR3 (inositol 1,4,5-trisphosphate receptor type 3)
- SDCCAG8 (SHH signaling and ciliogenesis regulator SDCCAG8)
- ASAP1 (ArfGAP with SH3 domain, ankyrin repeat and PH domain 1)
- INTS6 (integrator complex subunit 6)
- RACK1 (receptor for activated C kinase 1)
- CEP250 (centrosomal protein 250)
- MACF1 (microtubule actin crosslinking factor 1)
- NTSR1 (neurotensin receptor 1)
- SLC20A1 (solute carrier family 20 member 1)
- SPTAN1 (spectrin alpha, non-erythrocytic 1)
- EIF4H (eukaryotic translation initiation factor 4H)
- PRG2 (proteoglycan 2, pro eosinophil major basic protein)
- SEPTIN9 (septin 9)
- ASAP2 (ArfGAP with SH3 domain, ankyrin repeat and PH domain 2)
- TNFRSF6B (TNF receptor superfamily member 6b)
- MCL1 (MCL1 apoptosis regulator, BCL2 family member)
- RNF213 (ring finger protein 213)
- ASPH (aspartate beta-hydroxylase)
- NCEH1 (neutral cholesterol ester hydrolase 1)
- ZSWIM6 (zinc finger SWIM-type containing 6)
- HLA-C (major histocompatibility complex, class I, C)
- CMIP (c-Maf inducing protein)
- EGR1 (early growth response 1)
- JUN (Jun proto-oncogene, AP-1 transcription factor subunit)
- RPL3 (ribosomal protein L3)
- BIRC3 (baculoviral IAP repeat containing 3)
- AGAP1 (ArfGAP with GTPase domain, ankyrin repeat and PH domain 1)
- HOMER1 (homer scaffold protein 1)
- PIEZO1 (piezo type mechanosensitive ion channel component 1 (Er blood group))
- ACTN1 (actinin alpha 1)
- RPL37A (ribosomal protein L37a)
- MBNL1 (muscleblind like splicing regulator 1)
- PRRC2A (proline rich coiled-coil 2A)
- ENO2 (enolase 2)
- ZMIZ1 (zinc finger MIZ-type containing 1)
- PLEKHA4 (pleckstrin homology domain containing A4)
- NDRG1 (N-myc downstream regulated 1)
- AHNAK (AHNAK nucleoprotein)
- SHB (SH2 domain containing adaptor protein B)
- MYH9 (myosin heavy chain 9)
- CSNK1A1 (casein kinase 1 alpha 1)
- CFLAR (CASP8 and FADD like apoptosis regulator)
- SRRM2 (serine/arginine repetitive matrix 2)
- ANGPTL4 (angiopoietin like 4)
- COL6A3 (collagen type VI alpha 3 chain)
- CRIM1 (cysteine rich transmembrane BMP regulator 1)
- MIDEAS (mitotic deacetylase associated SANT domain protein)
- ABTB2 (ankyrin repeat and BTB domain containing 2)
- DPYSL2 (dihydropyrimidinase like 2)
- EEF1G (eukaryotic translation elongation factor 1 gamma)
- EMP1 (epithelial membrane protein 1)
- VAV2 (vav guanine nucleotide exchange factor 2)
- ADARB1 (adenosine deaminase RNA specific B1)
- RCOR1 (REST corepressor 1)
- MLPH (melanophilin)
- HIVEP2 (HIVEP zinc finger 2)
- OFD1 (OFD1 centriole and centriolar satellite protein)
- RAD51B (RAD51 paralog B)
- F2R (coagulation factor II thrombin receptor)
- BPTF (bromodomain PHD finger transcription factor)
- NIBAN2 (niban apoptosis regulator 2)
- FBXL17 (F-box and leucine rich repeat protein 17)
- RALGAPA2 (Ral GTPase activating protein catalytic subunit alpha 2)
- TIMP2 (TIMP metallopeptidase inhibitor 2)
- CACNG8 (calcium voltage-gated channel auxiliary subunit gamma 8)
- AP2M1 (adaptor related protein complex 2 subunit mu 1)
- DOCK5 (dedicator of cytokinesis 5)
- IQCJ-SCHIP1 (IQCJ-SCHIP1 readthrough)
- PRAG1 (PEAK1 related, kinase-activating pseudokinase 1)
- ZNF638 (zinc finger protein 638)
- TEAD1 (TEA domain transcription factor 1)
- LAMC1 (laminin subunit gamma 1)

Decreased expression (100):
- GAPDH (glyceraldehyde-3-phosphate dehydrogenase)
- PTMA (prothymosin alpha)
- HSPA5 (heat shock protein family A (Hsp70) member 5)
- TMSB10 (thymosin beta 10)
- VIM (vimentin)
- TMSB4X (thymosin beta 4 X-linked)
- HSP90B1 (heat shock protein 90 beta family member 1)
- RASSF8 (Ras association domain family member 8)
- DLG1 (discs large MAGUK scaffold protein 1)
- HLA-B (major histocompatibility complex, class I, B)
- SRGN (serglycin)
- TP63 (tumor protein p63)
- ERO1A (endoplasmic reticulum oxidoreductase 1 alpha)
- MT2A (metallothionein 2A)
- SLC38A2 (solute carrier family 38 member 2)
- TPT1 (tumor protein, translationally-controlled 1)
- SEMA3A (semaphorin 3A)
- ERRFI1 (ERBB receptor feedback inhibitor 1)
- ZFP36L1 (ZFP36 like 1 zinc finger CCCH-type)
- RPS24 (ribosomal protein S24)
- NPM1 (nucleophosmin 1)
- CANX (calnexin)
- NUCKS1 (nuclear casein kinase and cyclin dependent kinase substrate 1)
- GARS1 (glycyl-tRNA synthetase 1)
- RAI1 (retinoic acid induced 1)
- ZNF217 (zinc finger protein 217)
- ZMYND8 (zinc finger MYND-type containing 8)
- MT1X (metallothionein 1X)
- EIF4A1 (eukaryotic translation initiation factor 4A1)
- ADAM10 (ADAM metallopeptidase domain 10)
- TMEM123 (transmembrane protein 123)
- KHDRBS1 (KH RNA binding domain containing, signal transduction associated 1)
- POTEF (POTE ankyrin domain family member F)
- PGK1 (phosphoglycerate kinase 1)
- RPL32 (ribosomal protein L32)
- RPS23 (ribosomal protein S23)
- RPS19 (ribosomal protein S19)
- WSB1 (WD repeat and SOCS box containing 1)
- ZFAND3 (zinc finger AN1-type containing 3)
- NAMPT (nicotinamide phosphoribosyltransferase)
- SRPK2 (SRSF protein kinase 2)
- SETD5 (SET domain containing 5)
- SCD (stearoyl-CoA desaturase)
- FUS (FUS DNA/RNA binding protein)
- KPNB1 (karyopherin subunit beta 1)
- RBM25 (RNA binding motif protein 25)
- RPS6 (ribosomal protein S6)
- LRPPRC (leucine rich pentatricopeptide repeat containing)
- TM4SF1 (transmembrane 4 L six family member 1)
- YWHAE (tyrosine 3-monooxygenase/tryptophan 5-monooxygenase activation protein epsilon)
- KLF6 (KLF transcription factor 6)
- RPLP2 (ribosomal protein lateral stalk subunit P2)
- WARS1 (tryptophanyl-tRNA synthetase 1)
- MAP1LC3B (microtubule associated protein 1 light chain 3 beta)
- RBM39 (RNA binding motif protein 39)
- PABPC1 (poly(A) binding protein cytoplasmic 1)
- KDM3A (lysine demethylase 3A)
- RPL8 (ribosomal protein L8)
- SMURF1 (SMAD specific E3 ubiquitin protein ligase 1)
- CENPF (centromere protein F)
- ADGRG6 (adhesion G protein-coupled receptor G6)
- RPL12 (ribosomal protein L12)
- UBC (ubiquitin C)
- GNAS (GNAS complex locus)
- SERPINE1 (serpin family E member 1)
- NOP58 (NOP58 ribonucleoprotein)
- OGA (O-GlcNAcase)
- TRA2A (transformer 2 alpha homolog)
- CALM2 (calmodulin 2)
- TAF1D (TATA-box binding protein associated factor, RNA polymerase I subunit D)
- ZNF292 (zinc finger protein 292)
- EHBP1 (EH domain binding protein 1)
- EFNA5 (ephrin A5)
- TXNIP (thioredoxin interacting protein)
- KMT2E (lysine methyltransferase 2E (inactive))
- RPL36A (ribosomal protein L36a)
- SLC25A36 (solute carrier family 25 member 36)
- HNRNPA2B1 (heterogeneous nuclear ribonucleoprotein A2/B1)
- ARL6IP1 (ARL6 interacting reticulophagy regulator 1)
- ZFR (zinc finger RNA binding protein)
- RPS15 (ribosomal protein S15)
- SYNCRIP (synaptotagmin binding cytoplasmic RNA interacting protein)
- KLHL24 (kelch like family member 24)
- SOD2 (superoxide dismutase 2)
- SEMA3C (semaphorin 3C)
- KHSRP (KH-type splicing regulatory protein)
- ANLN (anillin, actin binding protein)
- S100A9 (S100 calcium binding protein A9)
- ARID4B (AT-rich interaction domain 4B)
- TOP1 (DNA topoisomerase I)
- ANKRD11 (ankyrin repeat domain 11)
- TTC28 (tetratricopeptide repeat domain 28)
- CBX3 (chromobox 3)
- PFN1 (profilin 1)
- CCT4 (chaperonin containing TCP1 subunit 4)
- VMP1 (vacuole membrane protein 1)
- S100A10 (S100 calcium binding protein A10)
- KMT2C (lysine methyltransferase 2C)
- TFDP2 (transcription factor Dp-2)
- RPS21 (ribosomal protein S21)
